# BRD-A25687296_EMETINE_HCC515_6.0_h_10.0_um

Organism: Homo sapiens
Source: Harmonizome dataset LINCS L1000 CMAP Signatures of Differentially Expressed Genes for Small Molecules
Set type: small molecule perturbation
Association: gene-small molecule associations by differential expression of gene following small molecule perturbation
Measurement: gene expression by L1000 assay

Increased expression (179):
FNBP4, KHDC4, IER2, FOSL2, NEAT1, SMAD3, CCN2, EFNA1, GNAS, DUSP5, ATF6, PPFIBP2, KCNJ16, RSF1, CROCCP2, RCOR3, KRT17, JUN, BHLHE40, DDIT3, PRKRIP1, ZNF767P, FOSB, BTG2, PALLD,
NFKB1, SCYL3, CSGALNACT1, ECD, SERPINB2, MAFF, NR4A1, CNOT4, UPF3B, OGA, H1-0, ING3, TLK2, CCL20, MAMLD1, PLCB4, GADD45B, WSB1, CITED1, EGR3, FOS, TPSB2, BST2, SIK3, H2BC7,
WASHC4, NFIL3, H2AC8, RIOK3, H2BC6, TG, PDGFC, CLK4, CXCL8, REL, FOXO3, KIAA0753, TNFRSF12A, TP53BP1, H1-10, ADM, TBX3, THUMPD2, PAFAH1B1, CEBPD, KLF6, BIRC3, IKBKE, JUND, ABAT,
H2BC8, SDC4, FOSL1, H2AC6, FNDC3B, JUNB, IGFBP7, TNFAIP3, ATF3, MCL1, SPART, FLRT3, PRRC2C, MKLN1, IGF2BP3, SLC2A6, HES1, KRT14, PER1, NR4A2, HLA-DQA1, SRSF7, DDX3Y, RBM34, RGS2,
TNIP1, CDKN1A, ZFP36, JMJD1C, CCNL1, ID2, H1-2, ODC1, ZCCHC8, H2BC5, PSME4, KLF4, ARID4B, SRRM2, YY1AP1, TSC22D1, TKTL1, SVIL, EGR2, PHLDA1, KDM3A, RHOB, DUSP1, FAM13A, PHLDA2,
TPSAB1, H2BC21, SNAPC1, ZC3H12A, NR3C1, TAF1D, CYP1B1, TIPARP, BHLHE41, EGR1, PSPC1, INTS6, NFKBIE, RGS1, TACSTD2, PTBP2, CCN1, TNIK, ATF7IP, KLHL24, TUFT1, RLF, USP47, IRF1, RELB,
BAZ2B, RIT1, H4C8, NFKB2, UVRAG, KDM5A, CYLD, KLF9, CDKN2AIP, TSC22D2, LIPG, HDAC9, PPP1R15A, TCF7L2, NFKBIA, PEG3, BCL3, NR4A3, KDM5B, DNMBP, 1060P11.3, CXCL2, DNAJB2, ARIH1, DMTF1,
DDB2, ICAM1, ZNF274, RSRC2

Decreased expression (140):
ABHD2, ADIRF, AGPAT5, AKR1B10, AKR1C1, AKR1C2, AKR1C3, ALDH3A1, AMIGO2, ANKRD46, APOD, ARL4C, ARL5A, ARPP19, B3GNT1, B4GALT5, BIN1, BNIP3L, C14orf132, C6orf62, CA12, CA2, CANT1, CCL8, CCND1,
CEACAM6, CERK, CHI3L1, CLGN, COX11, CPT1A, CTBP1, CTDSPL, CXCL14, CYB5A, CYP4B1, DBI, DCK, DHCR24, DKK1, DPYSL2, EIF1AX, EMP2, ENO1, ETV5, FABP5, FAM3C, FASN, FCGBP, FCGRT,
FGFR3, GCLM, GET1, GPD1L, GPX2, GREM1, HBB, HEBP2, HMGA2, HMGB3, HNRNPA0, HPGD, HSD17B2, HSPA1A, HSPA8, HSPD1, IDH1, IGFBP2, IMPA2, LAPTM4B, LASP1, LBH, LMO2, LPCAT1, MAN1A1,
MAT2A, ME1, MFAP5, MMD, MME, MPZL1, MXRA7, NETO2, NT5E, P4HB, PAMR1, PDXK, PIK3C2B, PSAT1, PSCA, PTP4A2, PTPRN2, RAB27A, RNASE1, RNASET2, S100P, SCD, SDC1, SEL1L3, SEMA3F,
SERPINB3, SERPINB4, SERPINB5, SET, SLC1A1, SLC23A2, SLC26A2, SLC29A1, SLC39A6, SLC6A14, SLC7A1, SLC9D1, SNN, SPCS3, SRM, SST, STARD7, STEAP1, STEAP3, STOM, SUB1, SYNGR2, TBC1D16, TFDP1, TFRC,
TGFBI, TLCD3A, TMED10, TMEM14A, TMX1, TPBG, TRIB3, TSPAN13, TXN, UCP2, VAMP3, WIF1, WSB2, XPOT, ZC3HAV1
